Organism: Mus musculus
Source: Enrichr library Aging Perturbations from GEO
Set type: genes differentially expressed between older and younger samples
Resource: http://www.ncbi.nlm.nih.gov/geo/

Up-regulated or higher (259):
Gpm6b, Elob, Laptm4a, Atp5mf, Rps3a1, Trf, Ndufa3, Got1, Ctss, Gm5643, Rpl37a, Fos, Canx, Rpl12, Scd2, Rpl17-ps10, Sap18b, Tmx2, Rpn1, Dpysl2, Ero1a, Sult4a1, Ptgds, LOC100044627, Hmgcs1,
Rps25, Rps21, Rps9, Rpl13, Mmd, Ermn, Gabarapl1, Bhlhe40, Rps13, Cox5b, Rps4x, Amd1, Itm2c, Skp1, Mgp, Mobp, Isca1, Atp5f1b, Dynlt3, Ndufa2, Mdh1, Gm10269, Gapdh, Saraf, Atp5mk,
Rpl7a, Vti1b, Selenok, Atp1b3, Fau, Enpp2, Mt2, Atp5po, Ghitm, Uqcrh, Rps14, Cox7c, Chchd2, Rpl34, Neat1, Glul, Tcp1, Rpl36al, Rpl36a, Mt1, Capza2, C4b, Rab18, Hexb, Gm10221, Ndufb4c,
Ywhaz, Rps29, Atp5mj, Ywhaq, Rpl6, Atp5f1c, Malat1, Hspa5, Pisd-ps1, Map2k1, Psmb3, Cltc, Ppp1ca, Gm5526, LOC630855, Gm2710, Htra1, Mapre2, Rpl35a, Cox4i1, Olig1, Rpl32, Naca, Homer1, Plp1,
Hmgb1, Cyc1, Vdac2, Rpl35, Aldoa, Akr1a1, 2900097C17RIK, Kctd12, Glud1, Hnrnpa3, Rpl18, Vps35, Gjb6, Vsnl1, Uso1, Tuba1a, Fam107a, Ap2s1, Eif4a2, Rpl7, Apod, Rpl11, Ndufc2, Bex2, Rpl10a,
Rps23, Rplp2, Serinc1, Nedd8, Npm1, Slc4a10, Id4, Mdh2, Gja1, Rps15, Sub1, Rplp1, Ndufv2, Tkt, Ndfip1, Cdc42, Pgk1, Erdr1x, Rpl9, Eef1b2, Sgk1, Gpi1, Chchd10, Prnp, Scg5,
Gm6402, Rpl14-ps1, Arpc3, Bcas1, Rps7, Rps15a, Rab7, Degs1, Rnaset2b, Pgrmc1, Rtl8c, BC094435, Ramac, Ppp3r1, Mff, Actr2, Oat, Tpi1, Gm5805, Amfr, Slc25a4, Smim48, Ppp1r3c, Ndufa8, Mbp,
LOC100048552, Snx17, Ctnnb1, Dstn, Gpx4, Ndufc1, Hsbp1, Rpl24, Nme1, Hbb-b1, Actg1, Ca2, Atp6ap2, Oaz1-ps, Myl6, Arl6ip5, Rpl38, Atp6v1f, Selenop, Iqschfp, Cnbp, Coxfa4, Ranbp1, Calm2, Mrps33,
Rabac1, Chn1, Hba-a2, B2m, Rps8, Bsg, Atp5f1a, Apoe, Atp5pf, Uqcr11, H2bc13, Cox8a, Qdpr, Rps24, Rpl18a, Coa3, Ubc, Srsf5, Atp5pd, Cd81, Vim, Rpl8, Rsrp1, Clu, Gm10268,
Ndufs5, Gas5, Enpp5, Rpl15, Spop, Cfl1, Ftl1, Cox7a2, Pfdn5, Rps17, Zic1, Rpl37rt, Plekhb1, Fth1, Rpl22l1, Eef1a1, Nfkbia, Eif4a1, Dbi, Atp5f1e, Ubl3, Dynll2, Pisd-ps3, Slc30a9, Atp5me,
Cox6b1, Slc2a1, Mrfap1, Csrp1, Rtn4, Ndufa5, Rps19, Sparcl1

Down-regulated or lower (341):
Arhgap33 Snph Purb Dact3 Camta1 Neurod6 Rab5c Thy1 Calm1 Pitpnm2 Map7d1 Rims1 Ndufa13 Mrtfa Pld3 Wfs1 Daam1 Actl6b Plppr2 Eid2 Mpp2 Itpka Itm2b Ppia Ncdn
GM19558 Prrt1 Apbb1 Ywhag Arf3 Pnkd R3hdm2 Nova2 Capns1 Kcnmb4 Rtn1 Rab6b Coro2b Atp6v1g2 Mras Flywch1 Camk2n1 Nrn1 Rap1gds1 Dlg3 GM19420 Spock2 Retreg2 Rpl28 Rhbdl1
Npdc1 Mmp17 Gabbr1 Fam81a Gabra5 Map1a Hpcal4 Sptbn4 Scamp5 Palm Pacsin1 Brsk1 Trim32 GM19550 Nrgn Kifc2 Atp1b2 Tmcc2 Tle5 Trnp1 Ddn Atp1a3 Zbtb18 Igsf8 Pcsk1n
Psma4 Adgrl1 Opcml Rph3a Camta2 Pltp Psmb7 Trim3 Rbfox3 Calr Gria2 Sptan1 Git1 Ptprn Sar1b Ubl7 Atp6v0a1 Caly Slc24a2 Grik5 Grk2 Khdrbs3 Cbx6 Src Gm13430
Clip3 Grin1 Ctnnd2 Tuba1b Lingo1 Rtl8a S1pr1 Snhg11 Ptk2b Ly6h Rasl10b Septin5 Shisa4 Prickle2 Bsn Rab15 Pebp1 Vgf Nell2 Trank1 Gfap Stum Cic Sdhc Chrm1
Tma7 Tubb4a Grina Dctn1 Tubb2b Smarcc2 Shank3 Prkcg Ehd3 Chd3 Gm4076 Basp1 Trappc6b Jund Elmod1 Nudt3 Actb Nbea Sncb Syp Nrsn1 Sumo2 Tecr Atp6v0c Mapt
Prkce Camk2n2 Eef2 Iscu Cpne6 Map1lc3a Sh3glb2 Vamp2 Gria1 Polr2a Gm3150 Ptov1 Ttyh3 Ttc9b Syn2 Wbp2 Ywhah Atp6v1a Eml2 Bhlhe22 Emc10 Dtx3 Magee1 Ina Atp1b1
Stxbp1 Zcchc18 Usp46 Clta Pip5k1c Ptma Cmip Camk2a Gas7 Arl8a Sparc Jph4 Kcnb1 Smim13 Cnih2 Eif1b Ap2a1 Ldhb Gnai2 Ctxn1 Tmem59l Rab6a Actr3b Maz Rimbp2
Megf8 Rad23b Rps6-ps4 Phyhip Necab2 Chst1 Slc24a3 AY036118 Cplx2 Adgrb2 Scaf1 Prmt8 Gm3579 Dlg4 Ptms Slc25a23 Hgs Sv2a Olfm1 Pnma8b Faim2 Syn1 Vstm2l Rasd2 Slc22a17
Podxl2 Cyp46a1 Wipf3 Set Rasgef1a Tmem130 Zmiz2 Dlgap4 Cadm3 Camkv Ywhab Mapk8ip3 Sptbn2 Mast3 Gpr162 Dnm1 Slc17a7 Fam131a Pcbp4 Pdcd4 Kif1a Arpc2 Nnat Fam163b Tmem179
Gsk3a Epn1 Slc25a22 Scn1b Aplp1 Syt11 Fbxl16 Ndrg4 Rnf208 Kctd13 Hpca Epb41l1 Thra Ctdnep1 Nptxr Sv2b Plppr4 Cdk5r1 Hdac11 Efnb3 Septin3 Ski Cacnb3 Dlgap1 Rhob
Slc1a2 Nalf1 Psap Mtch1 Eef1a2 Gnao1 Pkm Frrs1l Cadm1 Ttc7b LOC100504949 Celsr2 Arhgdia Slitrk5 Tafa5 Reep5 Adgrb1 Uqcrb Fgf13 Nefl Mink1 Prkcb Gm10293 Slc30a3 Nlgn2 Hk1
Tspan7 Adcy1 Lmo4 Carm1 Abhd17a LOC100503721 Pianp Nsf Atg9a Unc5a Mt3 Nptn Sez6l Pea15a Eno2 Dlgap3 Psd Clstn1 Pcdhga10 C030034E14Rik Pdxp Tmbim6 Mcf2l Ywhae Gpr37l1
Gm6788 L1cam Rogdi Tmem151a Pfkl GM3601 Strn4 Scn2a Dctn2 Klc2 Meg3 Cygb Ppp2r1a Mapre3 Rnu7

Gene list: Mouse hippocampus 4 months vs 20 months GSE48911 aging:383
Study: GSE48911
